Organism: Homo sapiens
Source: Enrichr library LINCS L1000 Chem Pert
Set type: genes differentially expressed after treatment with a drug or compound
Resource: https://clue.io/

Up-regulated or higher (103):
ORC1, IMPG1, RB1, ZP2, CEP104, TCP11L1, PPIL2, IPO7, AASS, ING1, ZNF84, BFSP1, ITGA8, ZKSCAN4, CDK10, TALDO1, ARHGAP19, AQP9, ABCA6, CEP76, PPP1R14B, LSM14A, ZNRF4, DPF2, NEU2,
GNAI1, WSB1, ALOX5AP, ACTL7A, PGAM1, IDUA, NCR1, PNP, NRG1, ARIH1, TBC1D22B, TCTN1, ARHGAP22, INF2, RBPMS, IFT122, CALCRL, TBC1D1, CPD, NSDHL, PROM1, POLR2I, DCAF11, BCL7C, CXCR4,
ABHD6, CYP2A7P1, DMWD, GRK6, KDM3A, MAN2B1, OR10J1, ZRSR2, TGFB3, ITPR1, PIN1P1, ZNF93, INTS9, HUNK, KLHL9, NPR2, TJAP1, PAX8, PRPF18, SNX11, MYCBP2, PTPRC, IL21R, DUSP11, HNRNPH2,
APOOL, URI1, CPSF4, MTHFD2, PPP2R5D, DECR2, WASHC3, CAPRIN1, C2CD5, SRCAP, NABP1, TXNRD1, DBI, ERG, IPO9, P2RY2, LGALS8, NRXN2, FERMT2, EI24, JPT2, RGS9, ZNF780B, GFUS, TANC2,
MAPK1IP1L, PCBD1, DLD

Down-regulated or lower (58):
- ABCC3 (ATP binding cassette subfamily C member 3)
- ACTB (actin beta)
- ADAMTS2 (ADAM metallopeptidase with thrombospondin type 1 motif 2)
- ADM (adrenomedullin)
- ANKRD12 (ankyrin repeat domain 12)
- ARFRP1 (ARF related protein 1)
- ASF1A (anti-silencing function 1A histone chaperone)
- BABAM2 (BRISC and BRCA1 A complex member 2)
- BNC2 (basonuclin zinc finger protein 2)
- CA14 (carbonic anhydrase 14)
- CAPRIN2 (caprin family member 2)
- CASKIN2 (CASK interacting protein 2)
- CASP10 (caspase 10)
- CBLB (Cbl proto-oncogene B)
- CCDC33 (coiled-coil domain containing 33)
- CCR2 (C-C motif chemokine receptor 2)
- CD81 (CD81 molecule)
- CEP83 (centrosomal protein 83)
- CHRNA5 (cholinergic receptor nicotinic alpha 5 subunit)
- CLN3 (CLN3 lysosomal/endosomal transmembrane protein, battenin)
- CPNE6 (copine 6)
- CRB1 (crumbs cell polarity complex component 1)
- CYBB (cytochrome b-245 beta chain)
- DDX60 (DExD/H-box helicase 60)
- EPB41L2 (erythrocyte membrane protein band 4.1 like 2)
- ETHE1 (ETHE1 persulfide dioxygenase)
- ETS2 (ETS proto-oncogene 2, transcription factor)
- FBLN1 (fibulin 1)
- FBXO38 (F-box protein 38)
- FEN1 (flap structure-specific endonuclease 1)
- FGFR2 (fibroblast growth factor receptor 2)
- FLOT1 (flotillin 1)
- GOLGB1 (golgin B1)
- GOLPH3L (golgi phosphoprotein 3 like)
- GPRASP3 (G protein-coupled receptor associated sorting protein family member 3)
- HCG4 (HLA complex group 4)
- HCN2 (hyperpolarization activated cyclic nucleotide gated potassium and sodium channel 2)
- HFE (homeostatic iron regulator)
- HHEX (hematopoietically expressed homeobox)
- HLA-DMA (major histocompatibility complex, class II, DM alpha)
- HSD17B12 (hydroxysteroid 17-beta dehydrogenase 12)
- NET1 (neuroepithelial cell transforming 1)
- NRCAM (neuronal cell adhesion molecule)
- PODNL1 (podocan like 1)
- PPIG (peptidylprolyl isomerase G)
- PPP1R17 (protein phosphatase 1 regulatory subunit 17)
- PRR15L (proline rich 15 like)
- QTMAN (queuosine-tRNA mannosyltransferase)
- RASGRF1 (Ras protein specific guanine nucleotide releasing factor 1)
- RFNG (RFNG O-fucosylpeptide 3-beta-N-acetylglucosaminyltransferase)
- RHOV (ras homolog family member V)
- SOX4 (SRY-box transcription factor 4)
- SPR (sepiapterin reductase)
- YJU2 (YJU2 splicing factor homolog)
- ZNF821 (zinc finger protein 821)
- ZNF83 (zinc finger protein 83)
- ZNF862 (zinc finger protein 862)
- ZNF91 (zinc finger protein 91)

Gene set: CPC004 HCC515 24H-immethridine dihydrobromide-10.0
